Organism: Mus musculus
Source: Enrichr library TF Perturbations Followed by Expression
Set type: genes differentially expressed after knockdown, knockout, mutation or overexpression of the named gene
Resource: http://www.ncbi.nlm.nih.gov/geo/

Up-regulated or higher (369):
Ankrd50 Zzef1 Eya1 Ctnnal1 Gprc5a Serping1 Megf9 Nudt6 Angptl7 Dlc1 Rgs16 Sprr1a Ccn1 Bdnf Rusc2 Snord47 Tjp1 Megf8 Syde2 Col11a1 Lpp Ninl Flt4 Cxcl3 Ttc39b
Pcdh20 Zswim6 Myom1 Lpar4 Msln Crim1 Itga7 Slitrk5 Sipa1l3 Pkd1 Shroom4 Nr4a1 Stmn2 Hp Klhl2 Ripk4 Cd2ap Tinagl1 Itm2a Galnt13 Nrcam Dock5 Thsd7a Pik3cb Pdlim5
Aif1l Hspg2 Mmp2 Gpnmb Ntn4 Foxg1 Vnn1 Adm Plxna1 Nid2 Otor Srsf5 Clcf1 Ankrd1 Ltbp4 Ica1l Mmp13 Kank4 Mosmo Pwwp3b Vgll3 Prkaa1 Chst1 Rprm Tead1
Ptpre Pnn Col4a1 Irag1 Serpine1 Ctsh H4c8 Cmtm6 Slc2a13 Fbxw7 Adamtsl1 Dpt Nipal4 Pom121 Col4a2 Sema3d Bmp2 Brinp3 Trib2 Cftr Serpine2 Ngf Ficd Bnc1 Negr1
Rnf39 Flt1 Sparcl1 Foxs1 Man2a1 E2f8 Prkg1 Vegfc Col10a1 Igfbp3 Itgbl1 Tgfb3 Tgfb2 Slmap Gja3 Tmem200a Igip Pcdh17 Ccn2 Esf1 Tnfsf11 E2f6 Prkg2 Tslp Trim16
Ereg Itga8 Tjp2 Tfpi2 Efhd1 Adam9 Dysf Cfh Gria3 Setd1b Phlpp1 Mylk Hdac9 Sema3a Spry4 Sema3c Cd55 Hivep1 Plagl1 Tpd52l1 Cdkn1c Rab3b Stx16 Plcxd2 Hipk2
C1qtnf2 Acta2 Lancl3 Tmem47 Dusp5 Lratd1 Serpinb2 Kpna4 Galnt7 Ier3 C1qtnf3 Neat1 Frmd4a Fzd5 Unkl Vcl Kmt2a Ralyl Dlx2 Perp Fgf5 Parm1 Slit2 Myh1 Samd12
Ctps1 F3 Egr3 Nptx2 Fst Met Csf1 Fat1 Pcdh9 Pdgfa Mertk Areg Fosl1 Tbx4 Col4a5 Egfl6 Plau Mir22hg Plaur Npas4 Lama2 Raph1 Itga6 Clu Apoe
Cacna2d3 Bach2 Fmn1 Hk2 Csrnp1 Thbs1 Hspa4l Col2a1 Lrrfip1 F2r Nrk Gadd45g Phlda1 Tmem245 Sos2 Errfi1 Plekhg2 Tgm2 Shc4 Cep104 Tspan2 Pla2g7 Amacr Myh2 Ltbp1
Secisbp2l Mmp3 Slc14a1 Otud4 Slc4a7 Smad7 Ptpn22 Dusp4 Kctd8 Nexn Ltbp2 Herc3 Slc2a10 Cmip Nfkbiz Brinp1 Lin7c Rnd1 Ccdc68 Heph Lgr6 Alcam Cdc50a Esm1 Otud1
Myc Arc Tmem131 Micall1 Efemp1 Tnfrsf12a Wsb1 Tll1 Fgf7 Slc35d1 Fxyd6 Nrn1 Mef2a Rock2 Prg4 Hoxc8 Cobl Inhba Ptgs2 Arhgap11a Styk1 Dkk2 Zfhx3 Prkx Mustn1 Fgf2
Krt18 Sox2 Tnc Slc25a37 Il6 Anln Atp1b1 Plod2 Hbegf Peak1 Clic5 Micu3 Has2 Aldh1a1 Piezo1 Sorbs1 Slc16a12 Tnk2 Dnaaf4 Lrp12 GVINP1 Sipa1l2 Adamts1 Tm4sf1 Col18a1
Dusp6 Hck Dusp1 Rgs17 Mirlet7d Ier5 Ly75 Npnt Maob Cdc42bpg Noct Cryab Pcnx3 Pcdh7 Smpdl3a Rasgrp3 Fn1 Klhl29 Ntf3 Epha2 Slitrk6 Dynap Reck Adam19 Comp
Col8a1 Mlxip Net1 Abi3bp Parp8 Rgs4 Cemip Ano3 Rnf44 Egr2 Tspan12 Gask1b Lamb1 Mgp Chuk Gramd4 Esyt2 Arid1a Nid1 Npr3 Pdk4 Tsc22d2 Asb5 Cpeb4 Snhg1
Sema3e Icam1 Rnf5 Maff Lrrc8c Mme Mgll Msrb3 Adam12 Sgms2 Ywhaz Fgf13 Celf4 Cavin2 Cpeb2 Upp1 Uchl1 Hspa1b

Down-regulated or lower (169):
Abcb6, Acot2, Adh7, Alad, Aldh16a1, Aldh18a1, Aldh1l2, Aldh9a1, Amdhd2, Apobr, Aqp5, Arf5, Arhgap20, Arhgef2, Arl6, Armc10, Artn, Asns, Atf5, B9d1, Bcat1, C1qtnf6, Camk2n2, Cav3, Ccdc107,
Ccn5, Cd200, Cdo1, Cdsn, Cebpb, Chac1, Chchd6, Clmp, Clybl, Coq8b, Crabp1, Crip1, Crls1, Cryz, Cth, Cyb561d2, Cyb5r1, Cyp7b1, Ddit3, Ddit4, Ddx3y, Decr2, Dipk1b, Dync2i2, Echdc2,
Ednrb, Efna1, Fam229b, Fbxl2, Fbxo2, Fuom, Gadd45a, Galk1, Galnt9, Gamt, Gdf15, Gem, Gga2, Ggact, Gla, GPR89B, Gpt2, Gpx7, Gstt1, Gsr, Herpud1, Hint2, Ifi211, Ifit1, Ifit3,
Ifitm1, Ift27, Ift70b, Il1rn, Irf9, Irx5, Isoc1, Jdp2, Krtcap2, Lmo1, Lrrc75b, Lsp1, Lum, Lyplal1, Map2k6, Mars1, Maz, Mest, Mical1, Mnd1, Mpnd, Msx1, Mtch1, Mthfd2, Mvd,
Myo7a, Naprt, Ndrg1, Nnmt, Nt5dc2, Ocel1, Olfml3, Omd, Palm, Panx1, Paox, Pard6a, Pck2, Pcsk9, Phf10, Phgdh, Phyh, Phyhd1, Pla2g2e, Plaat3, Psat1, Psph, Pth1r, Ptpa, Pycr1,
Pyurf, Rab38, Rab39b, Rbp1, Rgs10, Rpl39l, Sars1, Scand1, Sesn2, Sfrp2, Sfxn4, Shf, Shmt2, Slc1a4, Slc27a3, Slc6a9, Slc7a11, Slc7a3, Slc7a5, Snta1, Sorcs2, Sord, Spg21, Steap3, Syt13,
Taf6l, Tent5a, Tigd2, Tlr2, Tmem121, Tmem26, Trib3, Tspan11, Tspyl4, Tst, Tubb3, Twf2, Uap1l1, Vat1, Vldlr, Wdsub1, Xylb, Yars1, Yif1b

Gene list: WT1 KO MOUSE GSE15325 CREEDSID GENE 2156
Study: GSE15325
